# Thioguanine-24 mg/kg in Corn Oil-Rat-Liver-3d

Organism: Rattus norvegicus
Source: Enrichr library DrugMatrix
Set type: genes differentially expressed in rat or human cells and tissues after a compound
Resource: https://ntp.niehs.nih.gov/drugmatrix/

Up-regulated or higher (304):
A2m, Aadac, Abcb11, Acaa2, Acadm, Acp2, Acp3, Acta2, Adhfe1, Adi1, Adora1, Adra2b, Adss2, Auh, Akr1a1, Akr1d1, Akr7a3, Amacr, Apoa1, Arf5, Asgr1, Asic3, Tat, Atp5f1a, Atp5f1c,
Atp5mc1, Azgp1, Baat, Babam2, Bckdhb, Bkgd, Bsg, Bzw1, C13h1orf115, C17h6orf62-ps1, C4bpa, Ccs, Cd14, Cd302, Cdh17, Cdo1, Cela1, Ces1c, Ces1e, Cfi, Chmp5, Chpt1, Ciao2a, Cib2, Cldn3,
Cltc, Cmbl, Cmpk1, Copb2, Cops9, Cox7b, Cpq, Cpt1a, Cr1l, Creld2, Crem, Crym, Csad, Csrp1, Cth, Ctsc, Cyb5a, Cycs, Cyp1a2, Cyp2a2, Cyp2c11, Cyp2c22, Cyp3a18, Cyp3a23-3a1, Cyp4f6,
Dcxr, Ddc, Decr1, Dhtkd1, Dio1, Dnaja2, Uox, Echs1, Eif4a1, Enpp2, Ephx1, Erp29, Fabp7, Fahd1, Fahd2a, Farsb, Fgb, Fh, Fmo1, G0s2, Gamt, Gc, Gch1, Gchfr, Gclc,
Gclm, Gdi2, Gemin6, Glyatl2, Gnmt, Got2, Gprc5c, Grpel1, Gsr, Gsta2, Gstm1, Gstt3, Hadh, Hao2, Hhex, Hikeshi, Hoga1, Hp, Hprt1, Hsd17b10, Hsd17b12, HSD3B, Hsd3b7, Hspb8, Htra1,
Hypk, Icam1, Insig2, Isca2, Itih3, Kdelr2, Khk, Pnp, Kynu, Lamtor2, Lamtor4, Lcat, Ldha, Ldhal1, Ldhd, LOC302085, Lrp11, Lypla1, Mal2, Manf, Maob, Map2k5, Mat1a, Mbl1, Mcee,
Mdh2, Mgst1, Mif, Mpc1, Mpst, Mrpl15, Mrpl16, Mrpl17, Mrpl41, Mrps11, Mrps25, Msrb1, Ndfip1, Ndufa5, Ndufb5, Ndufb8, Ndufs2, Ndufv2, Nedd8, Ninj1, Nipsnap1, Nipsnap3a, Nit2, Nme2, Nnt,
Npm1, Nr1h3, Nrep, Orm1, Otc, P4hb, Pah, Pbld1, Pcca, Pck1, Pdia3, Pdia4, Pemt, Pfkfb1, Pgrmc1, Plg, Pmvk, Pold4, Ppa1, Ppm1a, Prdx1, Prdx4, Prkd3, Proc, Prph,
Psma1, Psma2, Psma6, Psmb2, Psmb3, Psmb7, Psmc1, Ran, Rbis, Rdh10, Rdh16, Rida, Rpl10, Rpl23, Rpl32, Rpl35a, Rpl39, Rpl6, Rps10, Rps11, Rps19, Rps20, Rpsa, Rraga, Samm50,
Scp2, Sdc2, Sdf2l1, Sdhb, Sec11a, Sec11c, Sec22b, Selenof, Selenop, Serp1, Serpina3m, Serpina3n, Shmt2, Sigmar1, Slc10a1, Slc16a1, Slc19a2, Slc22a1, Slc22a7, Slc25a3, Slc25a33, Slc27a2, Slc2a2, Slc37a4, Smim14,
Smpdl3a, Sod2, Spp2, Srsf5, Ssr2, Ssr3, Stac3, Sult1a1, Sult1b1, SULT1C1, Sult1e1, Tacr1, Taldo1, Tbca, Timm13, Timm21, Timm23, Tm4sf4, Tmbim6, Tmed2, Tmem14c, Tmem150a, Tmem176a, Tmem205, Tmem256,
Tmem97, Tmt1a, Tor1a, Tpt1, Tram1, Trir, Tsc22d1, Tsku, Tst, Ttn, Tuba1b, Txnip, Ubqln1, Ugdh, Ugp2, Ugt2b15, Upb1, Uqcc2, Uqcrc2, Uqcrh, Vmp1, Vps29, Vrk3, Vtn, Wfdc2,
Xpo1, Yipf1, Ypel3, Ywhah

Down-regulated or lower (296):
Abcc2, Abhd2, Abi1, Acaa1b, Acly, Acox2, Acsl1, Acsl4, Acss2, Adh1c, Adipor2, Adora3, Ahcy, Akr1c14, Alb, Alcam, Aldh3a2, Ang, Ankrd13c, Anp32a, Apcs, Apoa2, Apoa5, Apoc1, Apoe,
Arg1, Arhgef3, Arhgef7, Aspg, Atf3, Atg101, Atp2b1, Atp5mc2, Atp5mc3, Atp6v1c1, Avpr1a, Bag3, Banf1, Bri3, Btg2, C1qc, C2, C3, C4bpb, C9, Ca3, Calm2, Canx, Cavin3, Ccdc80,
Ccl6, Cd36, Cd63, Cd74, Cdc50a, Cdip1, CES5, Chst10, Cideb, Clu, Cnot8, Col4a1, Comt, Cops4, Copz1, Cp, Cpa1, Cpne3, Crat, Crb3, Ctsf, Cul3, Cxcl12, Cxxc5, Cyp2c6,
Cyp2e1, Cyp51, Cyp7a1, Dapk1, Ddhd1, Ddx24, Ddx6, Dgat2, Dpp4, Dpys, Ebp, Eci3, Eef1b2, Eef2, Egfr, Ehhadh, Ei24, Enpep, F5, Faap24, Fabp1, Fads1, Fads2, Fbp1, Fetub,
Fmo5, Fos, Fth1, Fzd5, Gadd45a, Gbe1, Gck, Gda, Gdf15, Glod4, Glod5, Glul, Gne, Gnpnat1, Gsta3, Gusb, Haao, Hacd2, Hacl1, Hal, Hmga2, Hmgcs1, Hmgn1, Hnrnpm, Hpn,
Hrg, Hsd17b2, Hsd17b6, Hspa5, Hspa8, Hspe1, Ibsp, Icam2, Id2, Ier2, Il33, Inhbe, Inpp5b, Irf2bpl, Itih4, Jade1, Jpt2, Jun, Kctd6, Klf6, Klf9, Kmo, Laptm4b, Lhpp, Lman1,
Lmbrd1, LOC120101643, Lrp6, Mag, Med1, Mgat3, Mmp2, Mpnd, Mrps12, Mrps35, Mrps5, Msl2, Msmo1, Mtarc1, Mtarc2, Mtdh, Napa, Ndufa3, Ndufb10, Ndufs7, Nf1, Nfe2l2, Nfib, Nlgn2, Nme1,
Notch2, Npc2, Nptxr, Nr0b2, Nr1h4, Nsdhl, Nsmaf, Ntmt1, Nudt4, Nupr1, Onecut1, Osbpl9, Osgin1, Pabir1, Papss2, Pcsk7, Pdcd6ip, Pecr, Pgam1, Pgap2, Pgap6, Pgrmc2, Phb2, Pigr, Pklr,
Plaat3, Plbd2, Plin3, Plk2, Plpbp, Plpp3, Polg2, Pon1, Popdc2, Ppp1r3c, Ppp3ca, Prlr, Prodh2, Psmb10, Psmd2, Psme1, Psmg1, Pts, Rarres2, Rbbp7, Rbp1, Rdh7, Retsat, RGD1561181, RGD1564906,
RGD1565157, Rnase4, Rnaset2, Rnf130, Rpl10a, Rpl12, Rpl29, Rps15, Rps17, Rps3a, Rps6, Rras2, Rrbp1, S100a16, Sat2, Sc5d, Secisbp2l, Serpina3c, Serpind1, Serping1, Sert1, Sgta, Slc22a18, Slc25a25, Slc25a30,
Slc25a45, Slco2b1, Smad5, Smpd1, Snrnp25, Snw1, Snx5, Son, Sptbn1, Srd5a1, Srrm2, Srsf11, Stat3, Stt3b, Sult2a1, Dst, Sypl1, Tars1, Tcp1, Thnsl2, Tmed7, Tmem11, Tnfrsf9, Tpcn1, Tubb4b,
Txn1, Tyrobp, Ubl3, UGT1A6, Unc5a, Unc93b1, Urah, Urod, Use1, Vegfa, Vkorc1, Vps51, Wbp1l, Wbp2, Xylb, Zbtb7a, Zfand6, Zfhx4, Zfp36, Zfp36l1, Zfp513
